Set: CPC020 HT29 6H-mebendazole-10.0
Species: Homo sapiens
Database: Enrichr library LINCS L1000 Chem Pert
Set type: genes differentially expressed after treatment with a drug or compound
Resource: https://clue.io/

Up-regulated or higher (46):
ACSF2, ADAM8, AKR1B1, AP1M2, APMAP, APOE, ATG9A, ATP2B3, ATXN2L, C2, CCDC106, CCHCR1, CITED2, CLN8, CREB3L1, CTBP2, DCAF11, DCAF6, DLEC1, DSG2, DTX2, GDPD5, GNB2, HCN2, HEBP1,
HLA-DRA, HLF, HLTF, HRC, HTR3A, JPT2, KDM6A, LAMA2, LAMP5, NALF2, NFATC3, NPM1, NTRK2, P2RY2, PGGT1B, PIGB, RBCK1, SH3BP5, TCERG1, TSC22D3, ZNF821

Down-regulated or lower (20):
- NOS3 (nitric oxide synthase 3)
- PTK2B (protein tyrosine kinase 2 beta)
- SKIC2 (SKI2 subunit of superkiller complex)
- BBIP1 (BBSome interacting protein 1)
- TP53BP1 (tumor protein p53 binding protein 1)
- CASKIN2 (CASK interacting protein 2)
- COPS8 (COP9 signalosome subunit 8)
- RECK (reversion inducing cysteine rich protein with kazal motifs)
- ERBB3 (erb-b2 receptor tyrosine kinase 3)
- MELK (maternal embryonic leucine zipper kinase)
- CHML (CHM like Rab escort protein)
- CMPK1 (cytidine/uridine monophosphate kinase 1)
- PLCB3 (phospholipase C beta 3)
- AURKA (aurora kinase A)
- IPO13 (importin 13)
- ABCE1 (ATP binding cassette subfamily E member 1)
- CCNC (cyclin C)
- CLEC1B (C-type lectin domain family 1 member B)
- ALDOA (aldolase, fructose-bisphosphate A)
- CYP3A43 (cytochrome P450 family 3 subfamily A member 43)
